6hr gemfibrozil
Rattus norvegicus, Enrichr library TG GATES 2020

Set type: genes differentially expressed in rat or human cells and tissues after a compound
Resource: https://toxico.nibiohn.go.jp/english/

Genes (205):
Aacs, Abcd1, Abi2, Ablim3, Abtb3, Acad10, Acot1, Acot2, Acot3, Acot4, Acsl3, Adamts1, Adamts7, Adcy10, Adgrv1, Agl, Agxt2, Aig1, AK3L2-PS, AKR7A5, Ankrd44, Aqp8, Arap1, Arap2, Arhgap30,
Arhgap35, Atosa, B4galt5, Bclaf3, Bmf, Bmp4, Bmp6, C2cd2, Ca2, Ca8, Cars1, Ccnd1, Cd14, Cdc50b, Cdk14, Cebpb, Cflar, Cited2, Cobll1, Coq8a, Cpt1b, Cpt2, Cryz, Cul2, Cxadr,
Cxcl12, Cxcl9, Cyp4a1, Cyp4a3, Cyp8b1, Dab1, Dact2, Dhrs3, Dnaaf9, Dyrk2, E2f1, Ecd, Eci1, Ehhadh, Elapor1, Elovl6, Epb41l5, Ephx2, Exosc1, Extl1, Fan1, Fasn, Fmo1, Gadd45b, Gipc3,
Glyat, Gpt2, Gss, Gtf2i, Gucy1b2, Gzmm, Hmgn2, Hnrnpll, Hsdl2, Hspa1a, Hycc2, Ier2, Ier3, Igf2bp3, Igll2, Ing2, Insig1, Irak1bp1, Irx1, Itga6, Itpr1, Itpr2, Kcnj15, Kif16b, Klf12,
Klhdc7a, Krt10, Leng1, Lims2, Lin7a, LOC100909928, LOC100912622, LOC102548374, LOC102549726, LOC102550246, LOC102554026, LOC102554630, Lrp3, Lysmd4, Mab21l3, Mfsd2a, Mical2, Mlh1, Mocs1, Mybl1, Naa40, Ndc1, Nectin2, Net1, Nfyb,
Nherf1, Nkiras1, Nr0b2, Nrg1, Odc1, Olr59, Palmd, Pamr1, Pdk4, Pdp2, Pkdcc, Pkp2, Plin5, Plpp2, Pnkd, Ppp1r26, Ppp2r3a, Prkaa1, Prkaca, Prkra, Psca, Pspc1, Ptger3, Qpct, R3hdm2,
Rab30, Rap2b, Rapgef4, Rasd1, Rbp1, Reps2, Rhbdd1, Rnf6, Rt1-ec2, Rtp3, Rufy1, Rufy3, Sbk1, Sebox, Sema4g, Shf, Sirt3, Slc13a4, Slc20a1, Slc22a23, Slc22a4, Slc22a5, Slc2a13, Slc46a1, Slc4a4,
Slco1a6, Smarca2, Snx33, Sox6, Srxn1, Stat3, Stbd1, Stk24, Stx2, Tbc1d31, Tcea3, Tfdp2, Thoc5, TIC1, Tjp2, Tle1, Tmem127, Tmem86a, Trim2, Trim5, Tspan33, Tspyl4, Ubtd2, Wdfy1, Wdr41,
Xpo1, Xpo7, Xrcc4, Zfp367, Zfp697
